# APEX1

Organism: Homo sapiens
Source: Harmonizome dataset LINCS L1000 CMAP CRISPR Knockout Consensus Signatures
Set type: gene perturbation
Association: gene-gene associations by differential expression of gene A following perturbation of gene B
Measurement: gene expression by L1000 assay

APEX nuclease (multifunctional DNA repair enzyme) 1. Apurinic/apyrimidinic (AP) sites occur frequently in DNA molecules by spontaneous hydrolysis, by DNA damaging agents or by DNA glycosylases that remove specific abnormal bases. AP sites are pre-mutagenic lesions that can prevent normal DNA replication so the cell contains systems to identify and repair such sites. Class II AP endonucleases cleave the phosphodiester backbone 5' to the AP site. This gene encodes the major AP endonuclease in human cells. Splice variants have been found for this gene; all encode the same protein. [provided by RefSeq, Jul 2008] (NCBI Entrez Gene Database, 328)

Increased expression (250):
TNC, MMP1, FASN, TFF3, BEX1, CTSZ, LSM5, HOXC6, CXCL14, EIF4G1, RAPSN, CIT, RGS5, NBPF10, ZBTB18, FOXF1, SDC2, INSR, HNRNPA2B1, MAP7, DEGS1, CALD1, IMPA2, PRDX2, MAOA,
MSN, MFHAS1, CBX6, CEBPA, CBX1, AGPAT5, PLAT, SELENOP, FCGBP, RPS4Y1, TFDP1, IPO13, TMEM176B, SCD, HMGB1, ADCY1, HIP1, DNMT1, BRD2, CA9, DDX39A, IPO5, MAFB, PNN, ANP32E,
SPRY4, OLFM1, RAPGEF5, XPO7, SLIT2, ZCCHC14, LPCAT1, SLC29A1, DDAH1, SKP2, SHMT1, PRKDC, HNRNPA3, ARID1A, GNA11, TOX3, ACSL1, MTA1, HMGCS1, SPRY2, FADS1, WWC3, CYTH1, ADORA2B, MUC2,
PDIA4, SATB2, INPP5A, LRP8, HLA-DPA1, LSS, FAM13A, ETS2, TFF1, ASPH, ELAC2, SRSF1, HMGB3, GABBR1, KLF13, SNRNP70, GSTA1, AVL9, DHFR, COXFA4L2, REG1A, FARP1, CLIC4, TUBB3, CBX5,
LMNB2, CALCA, MCF2L, MED1, DPY19L1, HNRNPM, POLE2, PSMD11, ENPP2, PBX3, COL6A2, PRPF3, ST6GAL1, ANKRD11, CXCL1, LGR4, ROCK1, CYP2B6, CYP2A6, GET1, SLC4A2, KIF14, CCL13, TOP2A, KPNB1,
MMP3, KHDRBS3, C6, CRLF1, KHK, UGT2B17, TXLNA, MTARC1, TUBB4B, SUCLG2, REC8, TCERG1, CHD9, KDM5D, TM7SF2, PRRC2A, PLK1, ACKR3, TARDBP, TLR4, PCDH17, PRNP, TBC1D16, NPM3, IPO9,
RUFY3, PCK1, UFL1, SLC20A1, TRIP13, SETBP1, HOXC10, PRC1, PAXIP1, MPDZ, KCNN2, NUCKS1, KIF5B, SQLE, IRF8, LMAN1, NSMF, RTN3, UBR5, CXCL9, HDAC6, FUT1, PCF11, DEK, ANKS1B,
HMG20B, REG1B, INSIG1, BHMT, HMGB2, PCGF2, SKIC2, CNPY3, TBL1X, CREB1, CTR9, SERPINF1, GATM, SFTPC, PAFAH1B1, CYP26B1, ACIN1, UGT2B15, PSRC1, CD209, KCNJ15, APLP2, PRKAR1A, ALDH3A2, ICMT,
DDX3Y, AGAP1, SPAG5, CALR, CTBP2, ETV1, HNRNPDL, RPA3, GPR37, SMTN, SEPTIN10, CES3, FEN1, MCM3, NAA15, ARHGEF10, NVL, PLCB3, ACO1, FAM3C, DKFZP586I1420, EVA1B, MKNK1, CNOT7, ACAT2,
RRM1, SLC25A37, GTSE1, KCNK5, ELANE, POLD2, CEP170B, CEP43, LIG1, PGAM1, MGAT4B, MELK, PTPRD, CDCA4, RBFOX2, ADGRF5, MLEC, TMT1A, PSD3, CDK6, TMEM176A, CD99, NASP, DLG1, MAPRE2

Decreased expression (250):
MYBPC1, S100P, LTF, TM4SF1, MMP7, FXYD3, SLPI, GABRP, LCN2, ATF3, CDKN1A, DNAJA3, HSPA1A, CSTA, TNNC1, DLK1, CRYAB, TNFSF10, CYP1B1, CD59, COCH, IFI27, TPD52L1, KYNU, SSBP2,
PHLDA1, BIRC3, MDK, VAMP8, IFI6, CRISP3, GPM6B, TACSTD2, KRT5, POLDIP2, CD52, NIBAN1, MT1X, ISG20, COG7, S100A8, FABP7, LGALS3, RCAN1, IFITM1, KLHL41, GPRC5A, NRCAM, LY75, HERC5,
DEPTOR, DCN, UCHL1, CYB5R1, PLBD1, HERC6, SLN, MB, GJA1, TARP, S100A9, PRAME, GMPR, LGALS3BP, TARBP1, AZGP1, ASNS, GYG1, BEX4, KRT14, CXCL5, TSPAN8, BAMBI, ACTA1, CKM,
PSMB8, PEG10, KRT19, PPM1H, EPCAM, STXBP2, CCL5, ELF3, KRT15, IFIT3, SPR, MT1G, MYO1C, ADD3, ANXA1, PSAP, CALB1, TNNT1, ANXA4, SAT1, ARHGEF3, DEPP1, ECM1, MRPS16, YPEL5,
AMIGO2, MYL1, IFIH1, EGR2, IER5, SH3BGR, FHIT, ARID4A, SERHL2, PON2, INPP4B, MYL2, IFIT1, TSPAN13, ETHE1, KRT23, TNNC2, ATP6V0E1, FOLR1, SCEL, CLIC5, ALDH5A1, PADI2, TTN, COX7A2L,
AKR1C3, MSMB, HOMER1, IGLL1, IFI44, KRT18, S100A7, ZMAT3, SCGB2A1, HPGD, PPP1R3C, ANXA3, CLIC3, VPREB1, STK38L, IFI44L, ANXA11, PDE8B, ATP2A1, MX1, IL2RG, MYOT, DNAJB1, OPTN, CCNB1IP1,
BUD31, EIF5A, CHST15, QPCT, GRN, REEP5, DHRS2, XPNPEP1, ADO, IL32, MYH2, PDZK1IP1, CSRP3, NEDD9, MYOZ2, MPHOSPH8, SNHG32, TP53TG1, TAC1, SULT1C2, NUPR1, IFI35, MLF1, FTH1, GPR65,
OGN, TEAD4, SMPX, EFEMP1, TAX1BP3, ACP5, ARPP19, FOSL2, RAB9A, MXRA7, TRIM16, C5AR1, H2AC6, GGT1, RSAD2, FOXG1, E2F2, FABP5, TCIM, CASP8, CLEC2D, ZNF394, MT2A, FOXO1, H2BC5,
RPP40, MT1F, STON1, IFRD1, MAP1LC3B, HACD1, ZNF593, CKMT2, FXYD5, QPRT, SPINT1, PERP, FABP4, NAMPT, GSTP1, PSMB9, NUDT4, SERPINB1, ARPC1B, CLDN8, CAPN3, RHOC, C1S, ARPP21, ACTA2,
RRAGD, MCUR1, IFIT5, ADPRM, UXT, SLC6A14, LDB3, HEXB, BIN1, AAGAB, FBXO11, GPRC5B, MOSPD1, FNTA, GABARAPL2, XIC, LUM, HBD, H1-2, GABARAPL1, CRYBG1, RGS1, FKBP11, CEBPG, CSRP2

Link: https://ncbi.nlm.nih.gov/gene/328
